Organism: Homo sapiens
Source: CM4AI KOLF21J CRISPRi Gene Perturbation Atlas, Harmonizome

Up-regulated genes (233):
ABCC3, ABO, ACBD7, ACE2, ACRBP, ACTL10, ADTRP, AGT, AIPL1, AMBP, ANKK1, ANKRD13A, ANXA8, ANXA8L1, APBB1IP, APLP2, APOB, APOBEC3G, APOC4, ARF4, ATOH7, AVPR1A, AZGP1, BIRC3, BOLA2,
BTBD16, BTNL8, C10orf67, C22orf31, C5AR2, C9orf152, CALCA, CARD9, CCDC150, CCDC185, CCR3, CD163, CD22, CD27, CD80, CDH3, CEACAM6, CFAP107, CFAP91, CGB7, CGGBP1, CHIT1, CHST5, CLCA1, CLEC5A,
CLIC2, CPB1, CRTC1, CXorf65, CYP4A11, DCDC1, DCN, DCST1, DGAT2L6, DGKB, DHCR7, DMRTC1B, DNAAF6, DNAI2, DND1, DUSP29, DYNAP, EGR4, ELFN1, EPS8L3, ERVV-1, EXOC3L4, FBXO15, FMR1NB, FN1,
FOSL2, FXR2, GABRA1, GAD1, GALNT10, GCOM1, GDNF, GFAP, GNLY, GPR12, GPRIN3, GREP1, GRIN2C, GRIN3B, GTF2H2C, GZMM, H4C14, HBB, HES2, HES4, HORMAD2, HRG, HTR6, IFT122, IL26,
IL36R, KCNA7, KCNJ10, KCNQ1, KCTD7, KIAA1755, KLF9, KRT17, LEFTY1, LGALS12, LGALS14, LHFPL1, LHX2, LMX1A, LNX1, LOC114841035, LRRC38, LRRC8B, LTB4R2, MAPK8, MIOX, MLC1, MOV10L1, MROH2B, MRPL38,
MUC13, MYF6, MYH13, MYH7, NAMPT, NCCRP1, NCOA7, NECTIN4, NIM1K, NIPAL4, NLRP9, NOP14, NPIPA3, NPPA, NRROS, NSUN2, NT5DC4, NUCB1, OR2L2, OR4D1, OR52P1, OR56A4, ORM2, OTUD6A, PATE1,
PCBD1, PCDHGB3, PCDHGC3, PDCD1, PDLIM5, PEAK3, PEX26, PHGR1, PIGZ, PLB1, PLVAP, PRKAR1A, PRR27, PSMA8, PTGFR, PTGIR, PTPRC, PYHIN1, QNG1, R3HDM2, RASGRP1, RHCG, RNF183, RP1, RUFY4,
SERINC2, SERPINB4, SGCA, SH2D6, SIDT1, SIGLEC15, SLC17A8, SLC22A16, SLC25A31, SLC26A4, SLC32A1, SLC36A2, SLFN13, SMIM38, SMPX, SNX1, SOX30, SP6, SPAAR, SPATA9, SPINT3, SULT2A1, SV2B, TBX1, TBX20,
TCEA2, TEX36, THEM5, THEMIS, TIMP3, TMEM130, TMEM225B, TMIE, TMPRSS11F, TMPRSS12, TMPRSS3, TOP6BL, TOX3, TPRX1, TPSD1, TPTE2, TRAF3IP3, TRAM1L1, TREH, TREX2, TRPV6, TSHZ1, TSPYL2, TTC9B, TTR,
UGT2B17, VGLL4, VMO1, VWA3B, ZNF304, ZNF648, ZNF652, ZSCAN4

Silenced gene: ZNF34
